Transmembrane Receptors Encoding Genes Enriched In Newly Formed Oligodendrocytes PMID25186741
Homo sapiens, Enrichr library HDSigDB Human 2021

Study: PMID:25186741
Set type: gene signatures collected for Huntington's disease research
Resource: https://www.hdinhd.org/

Genes (21):
- CASR (calcium sensing receptor)
- DDR1 (discoidin domain receptor tyrosine kinase 1)
- EFNB3 (ephrin B3)
- EPHB1 (EPH receptor B1)
- ERBB3 (erb-b2 receptor tyrosine kinase 3)
- GPR17 (G protein-coupled receptor 17)
- GPR37 (G protein-coupled receptor 37)
- GPR62 (G protein-coupled receptor 62)
- GRIK2 (glutamate ionotropic receptor kainate type subunit 2)
- GRIK3 (glutamate ionotropic receptor kainate type subunit 3)
- IL1RAP (interleukin 1 receptor accessory protein)
- LPAR1 (lysophosphatidic acid receptor 1)
- OMG (oligodendrocyte myelin glycoprotein)
- PDGFRA (platelet derived growth factor receptor alpha)
- PLXNB3 (plexin B3)
- PRKCI (protein kinase C iota)
- PRKCZ (protein kinase C zeta)
- PTPRE (protein tyrosine phosphatase receptor type E)
- S1PR5 (sphingosine-1-phosphate receptor 5)
- SEMA4D (semaphorin 4D)
- SEMA5A (semaphorin 5A)
